Organism: Rattus norvegicus
Source: Enrichr library TG GATES 2020
Set type: genes differentially expressed in rat or human cells and tissues after a compound
Resource: https://toxico.nibiohn.go.jp/english/

Genes (111):
Agxt2, Akr7a3, Anxa3, Aox1, Asb5, Asns, Btg2, C5h1orf122, Ca3, Ccdc125, Ccng1, Cd46, Cd86, Cdadc1, Cdkn1a, Cds1, Cers6, Clec9a, Clk1, Coa5, Comtd1, Coq10a, Creg1, Cryl1, Csad,
Cxhxorf38, Cyfip2, Cyp26a1, Cyp2j4, Cystm1, Dmtn, Dnajb14, Epha2, Epha3, Ephx1, Fat2, Fmo1, Gas5, Gdf15, Glyatl2, Gmppb, Gnat3, Gsta3, Gstm3, H6pd, Hes1, Hmgcr, Hyls1, Il33, Ip6k2,
Isyna1, Kxd1, Lepr, Lox, Lpin2, Masp2, Mdfic, Mdm2, Me1, Meox2, Mgmt, Mgst2, Mlec, Mmd2, Mrpl38, Mybl1, Myo18a, Naa10, Nipal2, Nlk, Nrg1, Nsmce3, Oxct1, Pdp2, Pik3ap1,
Plaat3, Plce1, Pltp, Pnisr, Ppcs, Prcp, Prodh1, Psat1, Ptpn21, Rasd1, Rbbp8, Reep5, Reep6, Rnf144a, Rnf152, Rpia, Rwdd3, Secisbp2l, Serpina6, Slc1a4, Slc25a45, Slc35e3, Slc39a4, Slco1a6, Slfn3,
Spin2b, Tle1, Traf1, Ubxn8, Uggt1, Vxn, Wsb1, Zdhhc2, Zfp688, Zfp84, Zxdb

Gene set: 28d BEA
